Organism: Homo sapiens
Source: Harmonizome dataset NIBR DRUG-seq U2OS MoA Box Gene Expression Profiles
Set type: drug perturbation
Association: gene-drug perturbation associations by differential expression of gene following drug perturbation
Measurement: gene expression by RNA-seq

Increased expression (44):
FAU, RPLP2, POP5, RPL37A, UBC, RPS15, C19orf33, MYL12B, S100A2, APRT, ROMO1, GAPDH, SNRPD2, FBXW5, NME1, RPL38, PYCR1, RPL28, RPL18A, S100A6, ATOX1, RPL31, BAX, COX8A, RPS27,
RPS14, COX6B1, RPS5, RPS18, TMEM258, CHURC1-FNTB, RPLP1, NDUFA3, MT1E, PSMB6, POLR2F, TIMP2, MTLN, YIF1B, PRDX5, TIMP1, RPS29, RPS16, EIF4EBP1

Decreased expression (9):
DHRS2, EXOC3, HSPA1A, PKM, TBC1D13, JPT1, TAF4, POTEF, PRIM2

Gene set: AA-50-FY68_10uM
Dose=10uM (Novartis)
